Organism: Homo sapiens
Source: Enrichr library RNAseq Automatic GEO Signatures Human
Set type: genes differentially expressed between conditions of a GEO RNA-seq study

Up-regulated or higher (250):
ABL2, ACOT8, ADM, AFTPH, AGGF1P2, AK6, AK9, AKAP8L, AL354822.1, ALKBH1, ALPP, ANKRD13A, ANKRD42, ANTXR2, APLP2, ARK2N, ATP1A1, BACH1, BBS10, BCL6, C2CD3, CARD6, CBX5, CCDC190, CCN2,
CDC42BPG, CDKN1A, CEACAM19, CFAP53, CHIC2, CHST7, CITED4, COL17A1, COL20A1, COL24A1, COQ5, CPEB4, CREB5, CREBRF, CRY1, CRY2, CTD-2568A17.1, CTF1, CTRB2, CUBN, CYLD, DEDD, DENND5A, DEPP1, DIS3,
DLGAP1, DUS4L, DYNLT4, DZIP3, EAF1, EIF4G2, ELL2, EN2, EPHA2, EPPK1, ERCC1, ERCC4, FBXO38, FBXW8, FCF1, FER, FGF5, FGFR1, FOXD1, FOXQ1, FSCN1, GALR2, GPR179, GPX1P1, GRAMD1B,
GTF2A2, GZMM, H2AC19, H2AJ, H2BC21, H4C16, HELQ, HEXIM2, HLA-B, HTR7P1, IER3, IFT46, IL6R, IL6ST, IRAK2, IRS2, ITPRIP, JMJD1C, JSRP1, KAT6B, KATNA1, KCTD11, KDM5B, KDSR, KIAA0319L,
KIDINS220, KRABD5, KRT8P12, LBX1, LCN6, LHX1, LIPC, LSR, MAFF, MAP1LC3B, MBNL2, MCL1, MCTP1, MED13, MED20, METTL27, MOSPD1, MSL3, MTNAP1, MTRF1L, MYH15, NOCT, NOMO1, NRIP3, NT5E,
ODC1, OSGIN1, OSTM1, PAQR5, PDE6G, PEX6, PKD1L2, PLEKHA8P1, PLIN2, PLPBP, POC5, POU5F1B, PPM1H, PPP1R3B, PPP1R3F, PREPL, PTCD2, PTDSS1, RBM24, RBM48, RCAN1, RCBTB2, RELL2, RHBDF1P1, RIMOC1,
RIOK3, RNF13, RNF24, ROPN1L, RP11-10O17.1, RPLP1P6, RSPRY1, RYBP, SAMD4A, SAT1, SCHIP1, SDCBP, SDCCAG8, SELPLG, SEMA3D, SEMA3G, SEPSECS, SERINC5, SERPINF2, SERPINI1, SERTAD1, SESN2, SLC12A2, SLC25A25, SLC30A1,
SLC30A6, SLC35F2, SLC39A10, SLC5A10, SNHG33, SPA17, SPDYE3, SPON2, SPRED1, SSPN, ST7L, STARD13, STAT1, STPG4, SUCO, SYNM, TANK, TAX1BP1, TCTA, THAP2, THAP9, TIGD7, TLR6, TMEM131L, TMEM184C,
TMEM236, TMEM245, TMEM86A, TNKS, TNRC6C, TOB2P1, TOX4, TPRG1, TRAPPC6B, TRBV12-4, TRIB1, TRIM55, TRPM8, TTBK2, TTLL11, TUFT1, TXNIP, TXNRD1, UBE2H, UHMK1, UQCC1, USP11, USP38, UTP14C, UTP23,
VMP1, VPREB3, VXN, WDR26, WDR5B, YIPF6, ZBTB38, ZKSCAN1, ZKSCAN8, ZMAT1, ZNF267, ZNF280C, ZNF41, ZNF425, ZNF441, ZNF484, ZNF585A, ZNF594, ZNF623, ZNF772, ZNF79, ZSCAN16, ZSCAN26, ZSWIM4, ZSWIM6

Down-regulated or lower (250):
ABHD16B, AC009299.4, ACTG1, AFAP1L2, AMD1, ANKRD30BL, ANKRD52, ANKRD9, ANTKMT, AP2A2, ARFRP1, ARHGEF10L, ARHGEF16, ASPNAT, ASPSCR1, ATAD3A, ATAD3B, BAHCC1, BAHD1, BAX, BOK, BRD9, BRSK2, C1orf159, C2CD4C,
C9orf40, CABLES2, CAPN15, CASKIN1, CASZ1, CBFA2T3, CBX6, CBX7, CCDC106, CCDC85C, CD300E, CDC25B, CDC27P1, CDCA4, CDCA7, CDT1, CEP131, CEP192, CERK, CHAF1A, CHMP6, COX20, CPSF4, CSNK1G2, CTB-50L17.10,
CTD-3088G3.8, CTDSP1, CTU2, DAB2IP, DAZAP1, DBN1, DCAKD, DGCR5, DGKQ, DIRAS1, DNAJC5, DVL1, ECI1, EHMT2, EIF3M, EPHB4, FAAP100, FAAP20, FAM20C, FAM241B, FBXL16, FBXW5, FGFRL1, FPGT, FRMD8,
GAK, GET4, GLI4, GNAZ, GPSM1, GRAMD4, GRK2, GRK6, H2AX, HAGHL, HAUS7, HES4, HNRNPF, HOXB13, HSPA8, ICOSLG, ID1, ID3, IER5L, INF2, INPP5A, INSR, ITGB4, JAG1, JAG2,
KCNC1, KCTD15, KIF23, KIF26A, KNDC1, KSR2, LFNG, LIMS2, LMNB1, LMTK1, LOC102724560, LPCAT1, LRP8, LRPAP1, LRRC26, MAD1L1, MBOAT1, MC2R, MCRIP2, MECOM, MLLT1, MMP15, MND1, MRPL12, MRPL14,
MRPS2, MRPS26, MRPS34, MTA1, MTG1, MUM1, MVB12B, MYO9B, NAA40, NADK, NCS1, NDP, NDUFAF8, NELFB, NFATC1, NKD2, NKRF, NLGN2, NME3, NOP16, NPHP4, NRN1, NTHL1, NUBP2, NUDT18,
OPLAH, OSBPL5, PAQR4, PCBP1, PDXK, PFKL, PHPT1, PKD1P5, PKMYT1, PKNOX2, PLEKHA6, PLXNA1, PRDM16, PRIMA1, PRKCZ, PRPSAP1, PRR5, PRR7, PTPRJ, PTPRN2, PUSL1, PYCR3, RAD51D, RAD54L, RASSF7,
RCC1, RCC2, RFC4, RGS12, RGS14, RHPN1, RIN3, RNF144A, RNPEPL1, RPUSD1, RRP7A, RTEL1, RTN4R, RXRA, SACK1H, SAPCD2, SBK1, SEPTIN5, SLBP, SLC12A7, SLC19A1, SLC25A22, SLC25A6, SLC33A2, SLC38A10,
SLC66A2, SLX9, SPATC1L, SRRM1, SRRM4, SRSF2, SRSF3, SRSF7, SSU72, STRA13, STX2, SYNGR2, TAFA5, TBX2, TCF21, TEDC1, TEX264, TFAP2A, THOP1, TIGD5, TLCD3A, TMEM121, TMEM129, TMEM250, TNS1,
TOLLIP, TONSL, TP73, TPCN2, TUBB2BP1, UAP1L1, UBAC1, UBE2I, UCK2, UHRF1, UNC93B1, WDR5, WDR76, XRCC3, XXYLT1, YEATS4, YWHAH, ZBTB42, ZBTB7B, ZC3H3, ZDHHC8BP, ZFP36L2, ZFPM1, ZFTRAF1, ZFYVE21

Gene set: Asymmetrically-Substituted Quadruplex-Binding Napththalene Diimides GSE151741 1
Study: GSE151741
